# CPC014 VCAP 6H-ei-328-10.0

Organism: Homo sapiens
Source: Enrichr library LINCS L1000 Chem Pert
Set type: genes differentially expressed after treatment with a drug or compound
Resource: https://clue.io/

Up-regulated or higher (42):
- ZFAND5 (zinc finger AN1-type containing 5)
- PPID (peptidylprolyl isomerase D)
- HSPH1 (heat shock protein family H (Hsp110) member 1)
- PTK2B (protein tyrosine kinase 2 beta)
- PIGF (phosphatidylinositol glycan anchor biosynthesis class F)
- BBX (BBX high mobility group box domain containing)
- TLCD3A (TLC domain containing 3A)
- C5 (complement C5)
- CENPC (centromere protein C)
- BTD (biotinidase)
- PTPN13 (protein tyrosine phosphatase non-receptor type 13)
- ERAL1 (Era like 12S mitochondrial rRNA chaperone 1)
- AASS (aminoadipate-semialdehyde synthase)
- PSIP1 (PC4 and SRSF1 interacting protein 1)
- FBXO9 (F-box protein 9)
- EXT1 (exostosin glycosyltransferase 1)
- NOP14-AS1 (NOP14 antisense RNA 1)
- CALU (calumenin)
- ZNF79 (zinc finger protein 79)
- IQGAP1 (IQ motif containing GTPase activating protein 1)
- CTNNAL1 (catenin alpha like 1)
- AGO2 (argonaute RISC catalytic component 2)
- ARID5B (AT-rich interaction domain 5B)
- AAGAB (alpha and gamma adaptin binding protein)
- ALDH18A1 (aldehyde dehydrogenase 18 family member A1)
- CXCR5 (C-X-C motif chemokine receptor 5)
- CERS4 (ceramide synthase 4)
- PLCE1 (phospholipase C epsilon 1)
- CLCNKB (chloride voltage-gated channel Kb)
- ATXN10 (ataxin 10)
- MELK (maternal embryonic leucine zipper kinase)
- GTF2H2B (general transcription factor IIH subunit 2B (pseudogene))
- LHCGR (luteinizing hormone/choriogonadotropin receptor)
- AKR1C3 (aldo-keto reductase family 1 member C3)
- SYK (spleen associated tyrosine kinase)
- EPB41L1 (erythrocyte membrane protein band 4.1 like 1)
- CNPPD1 (cyclin Pas1/PHO80 domain containing 1)
- WASHC3 (WASH complex subunit 3)
- BFSP2 (beaded filament structural protein 2)
- PKP3 (plakophilin 3)
- ALDH1A3 (aldehyde dehydrogenase 1 family member A3)
- APOE (apolipoprotein E)

Down-regulated or lower (29):
ZNHIT3, CDC14B, ZNF787, KAZALD1, ZNF79, GOLPH3L, ALDH4A1, JADE2, PSME2, BLNK, ARHGAP25, ZSCAN16, AKAP13, ZSCAN12, ZYX, ZNF783, COPB2, ASAP3, CD24, NOX1, AURKA, NPEPL1, CCNH, FBXO11, MYL9,
ZNHIT6, KIAA0509, ZNHIT2, GALR3
